Organism: Homo sapiens
Source: Enrichr library LINCS L1000 Chem Pert
Set type: genes differentially expressed after treatment with a drug or compound
Resource: https://clue.io/

Up-regulated or higher (89):
- ADCYAP1 (adenylate cyclase activating polypeptide 1)
- CEBPD (CCAAT enhancer binding protein delta)
- BCKDHB (branched chain keto acid dehydrogenase E1 subunit beta)
- AKT1 (AKT serine/threonine kinase 1)
- KAT6A (lysine acetyltransferase 6A)
- ING1 (inhibitor of growth family member 1)
- CDH2 (cadherin 2)
- NOC2L (NOC2 like nucleolar associated transcriptional repressor)
- EPN2 (epsin 2)
- CYP2R1 (cytochrome P450 family 2 subfamily R member 1)
- SKIC2 (SKI2 subunit of superkiller complex)
- ALDH3B1 (aldehyde dehydrogenase 3 family member B1)
- BMP1 (bone morphogenetic protein 1)
- DACT1 (dishevelled binding antagonist of beta catenin 1)
- ARHGEF3 (Rho guanine nucleotide exchange factor 3)
- ESYT1 (extended synaptotagmin 1)
- NRSN2 (neurensin 2)
- PRKAG2 (protein kinase AMP-activated non-catalytic subunit gamma 2)
- GAPDH (glyceraldehyde-3-phosphate dehydrogenase)
- ADH5 (alcohol dehydrogenase 5 (class III), chi polypeptide)
- CDKN2D (cyclin dependent kinase inhibitor 2D)
- MEST (mesoderm specific transcript)
- C5 (complement C5)
- XBP1 (X-box binding protein 1)
- CACNA1I (calcium voltage-gated channel subunit alpha1 I)
- GREM1 (gremlin 1, DAN family BMP antagonist)
- HSD17B11 (hydroxysteroid 17-beta dehydrogenase 11)
- BET1 (Bet1 golgi vesicular membrane trafficking protein)
- CALM1 (calmodulin 1)
- SYNGR3 (synaptogyrin 3)
- ASPN (asporin)
- METTL4 (methyltransferase 4, N6-adenosine)
- CASP10 (caspase 10)
- GPER1 (G protein-coupled estrogen receptor 1)
- APOE (apolipoprotein E)
- AKT3 (AKT serine/threonine kinase 3)
- ACTL8 (actin like 8)
- MNAT1 (MNAT1 component of CDK activating kinase)
- ALMS1 (ALMS1 centrosome and basal body associated protein)
- CRBN (cereblon)
- AOX1 (aldehyde oxidase 1)
- DIO3 (iodothyronine deiodinase 3)
- IGHM (immunoglobulin heavy constant mu)
- ARTN (artemin)
- CBLL1 (Cbl proto-oncogene like 1)
- CDC14B (cell division cycle 14B)
- PKP3 (plakophilin 3)
- PPP2R5D (protein phosphatase 2 regulatory subunit B'delta)
- CNOT8 (CCR4-NOT transcription complex subunit 8)
- SPAG7 (sperm associated antigen 7)
- NRTN (neurturin)
- PTK2B (protein tyrosine kinase 2 beta)
- RPAP1 (RNA polymerase II associated protein 1)
- ACAA2 (acetyl-CoA acyltransferase 2)
- CD8B (CD8 subunit beta)
- APIP (APAF1 interacting protein)
- CAPRIN1 (cell cycle associated protein 1)
- DAG1 (dystroglycan 1)
- CD55 (CD55 molecule (Cromer blood group))
- PLS1 (plastin 1)
- GYG2 (glycogenin 2)
- TMEM267 (transmembrane protein 267)
- KCND3 (potassium voltage-gated channel subfamily D member 3)
- ANXA2P1 (annexin A2 pseudogene 1)
- CCNA2 (cyclin A2)
- BLOC1S1 (biogenesis of lysosomal organelles complex 1 subunit 1)
- CREB1 (cAMP responsive element binding protein 1)
- COMT (catechol-O-methyltransferase)
- PPP1R14B (protein phosphatase 1 regulatory inhibitor subunit 14B)
- ASCC3 (activating signal cointegrator 1 complex subunit 3)
- ACADL (acyl-CoA dehydrogenase long chain)
- FUBP1 (far upstream element binding protein 1)
- CCDC144A (coiled-coil domain containing 144A)
- CLPP (caseinolytic mitochondrial matrix peptidase proteolytic subunit)
- CREBBP (CREB binding lysine acetyltransferase)
- ADCY9 (adenylate cyclase 9)
- XK (X-linked Kx blood group antigen, Kell and VPS13A binding protein)
- ETAA1 (ETAA1 activator of ATR kinase)
- CAPN1 (calpain 1)
- APAF1 (apoptotic peptidase activating factor 1)
- COPS7A (COP9 signalosome subunit 7A)
- EZH1 (enhancer of zeste 1 polycomb repressive complex 2 subunit)
- GAR1 (GAR1 ribonucleoprotein)
- FOXG1 (forkhead box G1)
- BMAL1 (basic helix-loop-helix ARNT like 1)
- AMZ2 (archaelysin family metallopeptidase 2)
- LOC100170939
- ADRA2B (adrenoceptor alpha 2B)
- VIPAS39 (VPS33B interacting protein, apical-basolateral polarity regulator, spe-39 homolog)

Down-regulated or lower (49):
ALOX12B CNOT4 H2AC6 GRAMD4 HS6ST1 PTPRC MYO1F FOLH1 HMGCR C6orf62 FXYD7 ARL1 FKBP4 H2AC4 BCL6 COX5B AMH FLI1 C7 CHRNA4 PSMG1 ADGRE3 SRC ALOX12 FTCD
ATP6V1D SMNDC1 CTTN CDC25A ATP2C1 TGFBR2 DNAJC9 DDX5 IL16 AEBP1 EED NUP160 GUCY1A2 UBE3C ALDOA TRAM2 ATRN DHODH HLA-DRA BCAR3 PRKACA OR7C1 ASNS EIF4EBP1

Gene set: CPC019 VCAP 24H-BRD-K43226598-10.0
